Silenced gene: TONSL
Species: Homo sapiens
Database: CM4AI KOLF21J CRISPRi Gene Perturbation Atlas, Harmonizome

Up-regulated genes (264):
AAAS, ABCB11, ACSM1, ACVR1, ADAM22, ADAM33, ADGRA1, ADH4, AGPAT2, ALOX15B, ALX4, AMHR2, AMN, ANKRD62, APOBEC3C, APOL5, APOLTP, AQP11, AQP4, ARHGEF3, ARL14EPL, ARR3, ASB14, ASCC2, ASCL5,
ASMT, B3GNT2, BBS9, BCL2A1, BHMT, BMP3, BMP7, BNC1, BORCS7, BRDT, BSND, BTLA, C16orf86, C19orf73, C1orf159, CCDC170, CCDC83, CCN2, CCR4, CCT8, CD226, CDHR2, CFAP157, CFAP47, CHD3,
CHL1, CLASP2, CLCNKA, CNGB3, CNTF, CORO6, CPLANE2, CREG2, CRYGA, CTAGE9, CTSS, CYP26B1, CYP27A1, CYP2A6, CYSLTR1, DDAH2, DMAC1, DNAH1, ECH1, EMC6, EPB42, EPS15, EQTN, ERG28, ERMN,
ESCO2, ESYT3, EVPLL, FAM153A, FAM221B, FARP1, FBL, FBXO9, FBXW10, FCRL5, FEZF2, FGF21, FKBP1B, FOXC1, FRMPD4, FZD1, GBX2, GCLM, GDF6, GJD3, GMNC, GNLY, GNPNAT1, GOLGA8R, GPR12,
GPR17, GPR26, GPR75, GPRC5D, GRAPL, GREM1, GSTT2, H2BC11, H2BC3, HAL, HBA2, HGD, HSH2D, ICA1, IFT70A, IGFBP6, IGSF10, IL16, IMPACT, INAVA, IQCJ, JAK1, KCNA7, KCNE1, KCNE4,
KCNJ8, KCNK3, KCNK7, KLHL34, KRT15, KRT17, LAMA4, LCN12, LETM2, LOC114841035, LSMEM2, LTF, LY6S, LYZ, MACROH2A1, MAG, MAN2B2, MAP3K7CL, MMP3, MOS, MS4A4E, MSANTD5, MUC4, MYO1B, NABP1,
NDUFB8, NFKB2, NHLH1, NKX3-1, NLRP6, NPIPA7, NR2F2, NT5DC4, OR14A2, OR2A7, OR6F1, OR9H1, OSER1, P2RY13, P2RY6, PABPC1L2B, PAQR7, PAX7, PCDHA11, PCDHA5, PDC, PDCL, PDZRN4, PGBDF, PID1,
PLA2G5, PLAAT4, PLIN4, PLN, PMFBP1, PRDM6, PRDM7, PRELID3A, PRRT1, PRRT3, PSMD4, PTGER2, PTPMT1, RAB44, RAC2, RAD9B, RAPSN, RGS4, RIN1, ROM1, RPH3A, RSBN1, RXFP1, SAA2, SDR16C5,
SERF1B, SGCA, SH2D6, SHC4, SHISAL2A, SIGLEC15, SKP1, SLC10A4, SLC12A3, SLC2A14, SLC47A2, SLCO2A1, SMN2, SMOC1, SPAAR, SPACA9, SPEM1, SPHKAP, SPINK9, SPMIP9, SPRR2E, SPSB4, SRPK3, STARD4, TACSTD2,
TAF7L, TAFA3, TAL2, TBPL2, TBX21, TBXA2R, TCF21, TGFBRAP1, TM4SF19, TMC2, TMED5, TMEM168, TMEM187, TMEM236, TMEM256, TMEM276-ZFTRAF1, TNFSF4, TNS2, TPPP3, TPTE, TRARG1, TRIM73, TRMT10A, TRPC3, TRPM2,
TRPM5, TXNDC15, UBA7, UCN2, UNC79, USP34, VILL, VPREB3, WDR64, ZBTB18, ZCCHC18, ZNF571, ZNF829, ZNF98
